Gene set: epiandrosterone-4626
Species: Homo sapiens
Database: Harmonizome dataset CMAP Signatures of Differentially Expressed Genes for Small Molecules
Set type: small molecule perturbation
Association: gene-small molecule associations by differential expression of gene following small molecule perturbation
Measurement: gene expression by microarray

Increased expression (98):
- SBNO1 (strawberry notch homolog 1)
- HMOX1 (heme oxygenase 1)
- PRKAA2 (protein kinase AMP-activated catalytic subunit alpha 2)
- FYB1 (FYN binding protein 1)
- C1orf116 (chromosome 1 open reading frame 116)
- EYA4 (EYA transcriptional coactivator and phosphatase 4)
- LOC399491
- IL6ST (interleukin 6 cytokine family signal transducer)
- FASTKD2 (FASTK mitochondrial RNA regulator 2)
- ENOX2 (ecto-NOX disulfide-thiol exchanger 2)
- PDGFB (platelet derived growth factor subunit B)
- PDE4DIP (phosphodiesterase 4D interacting protein)
- KDM4B (lysine demethylase 4B)
- FAXDC2 (fatty acid hydroxylase domain containing 2)
- PTGDR2 (prostaglandin D2 receptor 2)
- SFI1 (SFI1 centrin binding protein)
- H4C4 (H4 clustered histone 4)
- PRKCA (protein kinase C alpha)
- APOA2 (apolipoprotein A2)
- TSSK2 (testis specific serine kinase 2)
- PIP5K1A (phosphatidylinositol-4-phosphate 5-kinase type 1 alpha)
- COPG2IT1 (COPG2 imprinted transcript 1)
- SELENOP (selenoprotein P)
- SLC39A1 (solute carrier family 39 member 1)
- CRYBG2 (crystallin beta-gamma domain containing 2)
- HEG1 (heart development protein with EGF like domains 1)
- SAPCD1 (suppressor APC domain containing 1)
- MAP7D3 (MAP7 domain containing 3)
- CNIH3 (cornichon family AMPA receptor auxiliary protein 3)
- RPS3A (ribosomal protein S3A)
- ADGB (androglobin)
- FLRT2 (fibronectin leucine rich transmembrane protein 2)
- NPY5R (neuropeptide Y receptor Y5)
- RAPGEF2 (Rap guanine nucleotide exchange factor 2)
- PRMT2IP (PRMT2 interacting protein)
- NR2F6 (nuclear receptor subfamily 2 group F member 6)
- ZNF219 (zinc finger protein 219)
- NUP88 (nucleoporin 88)
- MRM1 (mitochondrial rRNA methyltransferase 1)
- PLA1A (phospholipase A1 member A)
- DMP1 (dentin matrix acidic phosphoprotein 1)
- ANK3 (ankyrin 3)
- RUNX1 (RUNX family transcription factor 1)
- AKR1C1 (aldo-keto reductase family 1 member C1)
- CNTNAP3B (contactin associated protein family member 3B)
- LDLR (low density lipoprotein receptor)
- ADCY6 (adenylate cyclase 6)
- SIDT2 (SID1 transmembrane family member 2)
- LIPG (lipase G, endothelial type)
- PRELID3A (PRELI domain containing 3A)
- LOC390998
- GREM1 (gremlin 1, DAN family BMP antagonist)
- PHLDB1 (pleckstrin homology like domain family B member 1)
- TNFRSF11B (TNF receptor superfamily member 11b)
- CITED1 (Cbp/p300 interacting transactivator with ED-rich tail 1)
- LEFTY1 (left-right determination factor 1)
- ASPHD1 (aspartate beta-hydroxylase domain containing 1)
- LTBP4 (latent transforming growth factor beta binding protein 4)
- TNFSF9 (TNF superfamily member 9)
- KLK12 (kallikrein related peptidase 12)
- CCDC85C (coiled-coil domain containing 85C)
- SAMD4A (sterile alpha motif domain containing 4A)
- TRMT44 (tRNA methyltransferase 44 homolog)
- TNFRSF25 (TNF receptor superfamily member 25)
- GTF2H2B (general transcription factor IIH subunit 2B (pseudogene))
- HAPLN1 (hyaluronan and proteoglycan link protein 1)
- EMID1 (EMI domain containing 1)
- GNRHR (gonadotropin releasing hormone receptor)
- TNFAIP3 (TNF alpha induced protein 3)
- INSIG1 (insulin induced gene 1)
- VAC14 (VAC14 component of PIKFYVE complex)
- SLC35C1 (solute carrier family 35 member C1)
- SERPINB3 (serpin family B member 3)
- CNOT4 (CCR4-NOT transcription complex subunit 4)
- ATAD5 (ATPase family AAA domain containing 5)
- TCP11L1 (t-complex 11 like 1)
- IDH2 (isocitrate dehydrogenase (NADP(+)) 2)
- ADGRG1 (adhesion G protein-coupled receptor G1)
- SND1-IT1 (SND1 intronic transcript 1)
- IL37 (interleukin 37)
- SENP3 (SUMO specific peptidase 3)
- CDH8 (cadherin 8)
- HIC2 (HIC ZBTB transcriptional repressor 2)
- GPR20 (G protein-coupled receptor 20)
- PCDH1 (protocadherin 1)
- DOC2B (double C2 domain beta)
- CTDSPL (CTD small phosphatase like)
- PTPRF (protein tyrosine phosphatase receptor type F)
- STAT6 (signal transducer and activator of transcription 6)
- B9D1 (B9 domain containing 1)
- SPEG (striated muscle enriched protein kinase)
- EXOC6B (exocyst complex component 6B)
- MMP16 (matrix metallopeptidase 16)
- BATF3 (basic leucine zipper ATF-like transcription factor 3)
- CWF19L1 (CWF19 like cell cycle control factor 1)
- MANBA (mannosidase beta)
- MUC2 (mucin 2, oligomeric mucus/gel-forming)
- TM2D1 (TM2 domain containing 1)

Decreased expression (96):
ABCG2, ABHD17B, ACE, ALOX12, ALOX5AP, ANKFY1, ANKRD2, APOLD1, ARID3B, AXIN1, C22orf46P, CARD8, CASP5, CBX8, CDADC1, CDIP1, CIDEC, CISH, CLIC3, COMP, CTSF, DAPP1, DBR1, DENND2D, DRC8,
DSPP, FAM13C, FGF23, FILIP1L, GAB2, H2AC16, H3C2, H3C3, HOXA1, HOXA7, HSPB6, ICOS, IFI44L, IFT140, IL7, IREB2, IRF1, KLF2, KRT20, KRT31, LOC100287590, LRRC61, LY6D, MAP3K7CL, MBTPS2,
MN1, MX1, MYO1F, NEUROD1, NHLRC2, NPPB, NR1H4, NTF3, PCDH12, PDE6C, PDE8B, PLAC8, PLVAP, PRM2, PRSS22, PRSS53, RAPGEFL1, RIBC2, RNF125, SAMD9, SAYSD1, SCEL, SCN1B, SH3TC2, SLC12A7,
SLC22A1, SLC35F6, SOX30, TAB1, TAF15, TCTN2, TGFBI, TMEM131L, TMEM209, TMEM53, TRMT9B, TSNAXIP1, TUBA3C, YY2, ZFP30, ZNF16, ZNF204P, ZNF286A, ZNF446, ZNF623, ZNF667
